CRCGN015_MCF10A_48H:H21
Homo sapiens, Harmonizome dataset Carcinogenome Chemical Perturbation Carcinogenicity Signatures

estradiol 11.59 um perturbation at 48 h in MCF10A (Carcinogenome)

Set type: small molecule perturbation
Association: gene-small molecule perturbation associations by differential expression of gene following small molecule perturbation
Measurement: gene expression by L1000 assay

Increased expression (8):
PACSIN3, SLC37A4, BTK, CDK19, ACAA1, ST6GALNAC2, SNX11, ATIC

Decreased expression (16):
- S100A8 (S100 calcium binding protein A8)
- HSPA1A (heat shock protein family A (Hsp70) member 1A)
- PSMD10 (proteasome 26S subunit, non-ATPase 10)
- CHMP4B (charged multivesicular body protein 4B)
- CRK (CRK proto-oncogene, adaptor protein)
- PLS1 (plastin 1)
- DENND4C (DENN domain containing 4C)
- CD24 (CD24 molecule)
- NME6 (NME/NM23 nucleoside diphosphate kinase 6)
- CRYBG3 (crystallin beta-gamma domain containing 3)
- CSRP2 (cysteine and glycine rich protein 2)
- TNFSF14 (TNF superfamily member 14)
- GIMAP4 (GTPase, IMAP family member 4)
- DCAF10 (DDB1 and CUL4 associated factor 10)
- ZNF91 (zinc finger protein 91)
- SAE1 (SUMO1 activating enzyme subunit 1)
